CA-68-KG29_1uM (part 1 of 2)
Homo sapiens, Harmonizome dataset NIBR DRUG-seq U2OS MoA Box Gene Expression Profiles

Dose=1uM, 1-[(1S)-1-(chloromethyl)-5-hydroxy-1,2-dihydrobenzo[e]indol-3-yl]hexan-1-one, covalent inhibitor of ALDH1A1 targeting ALDH1A1 (Novartis, 71769973)

Link: https://pubchem.ncbi.nlm.nih.gov/compound/71769973
Set type: drug perturbation
Association: gene-drug perturbation associations by differential expression of gene following drug perturbation
Measurement: gene expression by RNA-seq

Increased expression (877):
RPLP2, FOSB, TMSB10, IER3, TIMP1, NPPC, ELOB, NME1-NME2, RPL12, UBA52, COTL1, RPL35, ATP6V0B, NBEAL1, PHLDA2, TNF, TMBIM6, S100A6, FAU, COX6B1, S100A11, RPS2, FTH1, RPS11, COX6A1,
RPS15, CD63, FTL, RANBP1, IRAK1, RPS9, RPSA, RPLP0, HBA2, CTSB, ATOX1, SSR4, RPL36, OST4, ARPC1B, BRK1, RPS12, TMA7, S100A10, SERF2, PMAIP1, CDPF1, NPC2, MDH2, TAGLN,
GNAS, POLR2L, FKBP1A, GSTP1, COX4I1, IFITM3, OAZ1, PPP1R14B, YBX1, RPL32, CD81, SLC25A39, COX8A, RPL30, NDUFA6, UQCR11, SFTPA2, P4HB, HEXIM1, TMEM147, C19orf33, CD99, SELENOW, NENF, CD59,
COX7A2, RPS10, NDUFB2, RPL37, MYL12B, GUK1, UQCRQ, CALM3, SH3BGRL3, HSBP1, PRDX1, HLA-B, TAF10, POLR2I, LSM7, LARP6, C5orf46, UBL5, UQCR10, COXFA4, S100A9, QSOX1, C11orf96, TSPO, XAGE1A,
DDOST, MDK, PFN1, DMKN, TPM2, DYNLL1, NDUFB8, CSF3, MAFF, ECHS1, LAMP1, ATP5F1B, RHBDD2, NDUFB11, FRG2, PFDN5, IER2, ATP5F1E, FOS, PIGT, PRDX5, SELENOH, JUN, HLA-C, B2M,
EMC6, TMED9, TMED3, TBCC, FSCN1, LSM4, SOD1, HINT1, CXCL3, CHCHD2, RPLP1, TGM2, ATP5MF, AKR1B1, AUP1, ATRAID, CST3, PPDPF, ANXA2, CSAG3, OCIAD2, EMC10, RPL41, PPIB, IER5,
DNPEP, PHPT1, NDUFA3, EI24, PTPRK, APOE, IDS, GAPDH, TFDP1, CITED2, RPS21, MZT2B, GADD45A, VSTM1, RHOB, PAGE2B, ERP29, PEBP1, GADD45B, ERGIC3, SRP14, CYB5R3, SLC38A1, LSR, PSMB4,
MZT2A, RPS24, CNPY2, CALM1, CKB, LIMK2, S100A2, GPX1, DBI, RPL38, RPS20, TXNDC17, RPL28, SNAI1, EIF4G2, SPARC, TLE5, SCAMP3, RNASEH2A, BEST1, DCXR, PCF11, ITGB5, B4GALT2, TRMT112,
HLA-A, RPL18A, CAVIN1, MYL9, HAP1, NDUFA13, AP2M1, COX5B, TXN2, TADA3, TSPYL2, ANAPC11, ADRM1, PEA15, NEDD8, LMAN2, TXNL4A, OXLD1, TSTD1, PSMD2, MGAT4B, SDC4, CTTN, ARPC4-TTLL3, RNASEK,
GPX4, BOLA3, DUS1L, CLU, NME2, EGR4, FSTL1, SGK1, PLOD1, DRAP1, PABPC4, NDUFA7, CIAO2B, BIRC5, LGALS1, NOP10, ATP5PF, SLC25A25, AMH, RPL9, EEF1B2, PLOD3, SRSF2, PSMB3, BCAP31,
RPS19, NT5DC2, ATP5MC1, RNF7, CCNI, RPL39, HCFC1R1, CHID1, PRDX4, SBSN, COX6C, RPL27A, MFAP5, GDF15, GPR3, RPS5, C1QL1, ATP5MG, NDUFS5, DNPH1, BTG2, CYTL1, SNF8, NDUFA11, CD151,
CRELD2, ARC, LY6E, IER5L, SRGN, MBOAT7, SUMO2, TPI1, FN1, TXNDC5, PSME2, PPT1, ZC3H12A, FKBP1C, MTCH1, NME4, LAMTOR2, NUTF2, ULBP2, RER1, DGUOK, SP6, TMED4, COPS9, RPL13A,
ATP6V0C, TBCB, SELENOK, MXRA7, MANF, CSTB, NDUFAF8, YIPF3, MYDGF, MAFG, TAGLN2, SURF1, YIF1B, SKP1, ADM, C12orf75, POTEF, HLA-E, CYB5R1, IFI27L2, GDI1, GPAA1, WWC3, STMP1, ENC1,
IER3IP1, SHC1, IFITM2, GRN, MMP9, TUBA1B, TUSC3, BSG, NDUFB7, TYMS, PPIA, LINC02762, NDUFC2, EIF3C, TOMM7, BLOC1S1, DYNLRB1, C1orf122, MAFK, CALU, CYCS, HEXA, COL4A2, PGK1, VIM,
ACADVL, UQCRH, TRIAP1, WSB2, TMEM219, PDIA6, MYL6B, MAZ, FXYD5, ANXA5, SLC25A37, CUTA, IGFBP7, TMEM54, EVA1A, KCNMA1, NTAN1, CSDE1, STK25, C8orf33, RPS28, SYCE1L, KISS1, ABHD14B, PABPC1,
FSTL3, FAAP20, SRPX, EIF3K, PGRMC1, POLR2F, LDHB, NDUFAF3, EEF1D, GNAI2, PAGE2, RPS27, LRATD2, PCSK1N, CDC37, RPL15, FLNA, PHB2, IL6, PDCD5, RPL27, LMF2, ROMO1, CAPNS1, IRF1,
RPS27A, C12orf57, ALG3, ZDHHC8, CTSL, RPN2, ISCU, TPGS2, FLII, TRIM28, RPS18, ITM2C, PSMC3IP, FAM185A, BUD23, SLC6A8, GSTM3, CABLES2, A2M, MFGE8, MYL12A, CTSA, C6orf15, FIBCD1, MT2A,
IGFBP6, TSPAN4, SELENOM, HYOU1, SLC35B2, ENY2, HMGA1, THY1, HAPLN3, GTF3A, UROD, NR4A2, MARVELD1, GSTT2, CALR, SAP18, NDUFA2, DHFR, CIB2, FBXW5, NDUFB9, BCL7C, GANAB, TK1, ATP5ME,
DDX41, CDK2AP1, SPCS1, SAA2, METRN, C19orf53, SPCS3, TOR4A, SDC1, RBP1, IDH3G, SERTAD1, ITM2B, RPL36A-HNRNPH2, BTN3A3, ZNF669, MMP2, SPATA2, UBXN11, RNF181, CCN2, WTIP, GPX3, CXCL8, VGF,
APRT, CHD3, MFSD2B, C1S, TMEM134, CBX4, PDE6G, RPS17, TRAPPC2L, RPL22, PPP1R15A, TMED10, RRAD, ZNF185, PSMA7, SOD2, CYB5A, NPPB, ZNF703, RPS6, KLF15, MAGEA2B, RBM3, VAT1, PTMS,
B3GALT6, WDR45B, SH3BP4, REEP5, KCNH8, ATP6AP1, COMT, ECH1, TOB1, POMGNT1, APMAP, PEX39, VTI1B, CD44, LGALS3, COL6A1, ILF2, TMSB4X, CD320, SIKE1, TALDO1, PDIA4, EGFL7, RABAC1, ERGIC1,
PPP1R3C, GADD45GIP1, ATF3, OSTC, APLP2, SELENON, PRDX3, HTRA1, NFE2L1, SRRT, CDKN2D, ETFB, POLE3, CADM4, CLPTM1L, ATP6V1G1, MAP1LC3B, IFI30, MCFD2, CDK16, NDUFAB1, COPE, SCRT1, FAM43A, GET3,
VAMP3, ADIPOR1, PSMD7, TUSC2, CRY2, SERPINE2, CD164, IFI6, NFKBIA, AKT1, NDUFA1, POLR2C, SMDT1, NDST2, TRIB1, RPL8, RCN3, POLD2, GUCA1B, SLC25A45, RPS3A, P3H3, EGR1, SEC61G, SRMS,
C1R, ZFP36, VMA22, RND1, RPL23A, CETN2, PRELID1, KIAA1191, MLC1, SCARA3, NBDY, NDUFB6, RCAN2, MICA, SOCS3, CHAMP1, OSBPL7, TFRC, CHPF, METTL26, NUCB1, CCDC92, SPANXB1, KLHL11, CSRP1,
TMEM106C, MGST3, CAMLG, EDARADD, LIMS2, RPN1, ZNF530, MMP3, ICMT, SERPINA1, DKK3, SLC25A22, ATPAF1, ZNF296, ITGA3, MAGEA3, GNB2, ECM1, SERPINA6, WDR6, COPRS, PDIA3, ABT1, TEPSIN, TMEM179B,
BANF1, SLC2A4RG, ACO2, BIK, CSNK2B, TPM4, PLAUR, ZCCHC3, PACS2, EPN1, CRTAP, RPS25, FKBP8, GPNMB, IGFBP4, HIGD1A, THSD4, PLAC9, CREG1, LRRC75A, PPP2R1A, RCN1, FBLN1, TAPBP, PARK7,
HAS3, RPL10A, EIF5AL1, ZNHIT2, NANOS3, KIFC3, CSAG2, COLGALT1, TMEM52, MKNK2, SLC75A1, LDOC1, PSORS1C1, NAA38, PIEZO1, COX7B, AOX1, GAA, CLDN6, UBE2S, CEBPZOS, TIMP2, CAPZB, TIGD1, LTBP4,
AHCYL1, DMBT1, GALR2, SAMD4B, LAMC2, GNPTG, ATG12, ISG20, RPS13, TP53INP2, MMP10, RPL19, OAF, MMD, CADM3, CIB1, LAGE3, TSPAN3, COX7C, RASSF1, ENOSF1, AMPD2, S100A13, REM2, CNIH1,
NDUFV1, ZBTB48, CXCL16, NELFCD, SPHK1, PRDX2, PEPD, PARM1, NCLN, SERINC3, DGCR6L, LTAP1, STMN1, HDAC1, ID2, PRKCSH, RSRP1, RHOA, OS9, TENT5C, RNPEP, C11orf91, ARL6IP1, KLK6, MT1H,
IL32, ALDH4A1, NKX2-5, PLEC, JSRP1, TMEM128, RPS6KB2, TMED5, DISP3, TMX1, GLIPR1, ADO, TNNI3, GTF3C6, PGAM4, ZNF358, GHITM, KDM5B, GGH, AK1, CGAS, SELENOP, BAG6, CTSV, HELZ2,
TMEM123, ORAI2, ARF5, ZNHIT1, TRAF7, OGFOD3, EEF2KMT, MEIS3, CNFN, PTP4A1, TMEM230, RSL24D1, WDR45, LUM, NPDC1, ARPP19, TOR1B, SF3B6, CAMK2N2, SSR2, VEGFB, RNASEH2C, TEX261, TMEM59, TMEM151B,
YKT6, STMN3, TMEM129, ITCH, HSP90AA1, AKAP8L, GINM1, SERPINE1, UNC119, ARHGDIB, MORN2, SLC39A4, FBXO48, SAT2, SOX17, C5orf15, VPS72, ACAP1, ACHE, SPANXA1, APLP1, ZNF580, CNN2, NEK5, ATP5MGL,
RPIA, HBEGF, ATP5MC3, APH1A, RPL31, RPS29, NQO1, CALB2, ASPH, AP3S1, ADAM9, PON2, BEX3, GRINA, EPHA2, MPRIP, CERS2, CNN3, ISG15, MAP1LC3B2, HIGD2A, TMEM109, CD9, FURIN, MYL2,
LRPAP1, FOXO3B, HOXA9, BOD1L1, PLP2, GSTK1, MYOM2, DNAJC4, ATF5, TGFB1, TNFSF9, MROH6, NUDT14, FKBP7, SLC25A23, STARD5, AGBL5, TUFM, SUMF2, RPL37A, IL1A, RAN, MYL6, NAT16, HRNR,
ASNS, ANXA1, G6PC3, DUSP8, C11orf68, ATP5IF1, PKM, TRPC3, PRKAB2, AHCY, ERN1, TNPO2, AGPAT1, TLNRD1, ATP5F1D, COL6A3, MAN2A2, CDC50A, NXN, PCBP2, PRMT1, ENO1, GTPBP8, ATF4, PRKAB1,
TMEM255B, SAMD1

Decreased expression (3351):
JPT1, MELK, UCK2, NNMT, AFG3L2, MRPL14, CDK5RAP1, RTCB, DHRS2, MED6, SMG9, DCUN1D5, LCMT1, SMIM12, RRP36, HNRNPD, DYNC1LI1, DNAJC9, CNOT9, RBM6, SERPINB6, STX5, POLR1D, RTF1, HSPA8,
KRT10, MAPKAPK2, POLA2, PAFAH1B1, NDUFS2, PTCD3, AURKA, PDXK, CENPF, CDKN3, HJURP, MAP7D1, KIF2C, MRPL46, NASP, PFDN1, RBMX, PSMG4, PSRC1, TIMM23, ZCCHC17, RRM2, SAFB, TUBB, MYEOV,
XPO1, MRPL12, SDHAF2, IL18, MRPS9, CCNB1, NUP62, DNAJA1, TUFT1, UBAP1, NME6, OTULIN, SRSF3, ZNF581, SRI, SYTL3, PSME4, SMARCB1, MAP3K4, DENR, FHL2, NTMT1, CTNNBL1, NDUFS4, CDCA3,
GNB1L, MCM3, CHMP7, PITPNB, VDAC3, SEPTIN9, CENPW, DNAJB12, CYREN, RBM10, DENND5A, CHTOP, TAC4, CCNB2, NFYC, PRPF6, GRWD1, TRIP6, PIGBOS1, KAT8, CSE1L, CCDC12, DPH5, TOP2A, PPME1,
RP9, USP22, CENPM, DNAJB1, KCTD14, EMG1, CREB1, TAF11, CCDC102A, CTDSPL, MRPL36, ARHGEF7, PDRG1, SNX11, ASXL1, ILKAP, MALSU1, EIF2S2, PDCD11, CNOT1, GSK3B, MOB2, PROSER2, CDC123, SNRPG,
KHDRBS3, ERBIN, SWI5, TACO1, RNMT, COMMD5, TLK2, EIF4E2, STRADA, PPHLN1, HPS4, CDC20, POLR3E, PUF60, SAMM50, TOE1, HDGFL2, MOV10, RMND5B, MRPS18B, RASSF7, EXT1, NUDT2, TACC3, LBHD1,
EXOSC7, RBM5, TPM1, USP7, DGKD, GINS2, MSRB1, PSMD14, MT1E, SS18L2, AURKB, DERL2, NOP16, GTF3C5, LMCD1, TELO2, CENPO, TUBA1C, SPATC1L, TRIM16, MCRS1, AXIN1, BAZ1B, RSL1D1, INTS9,
TRIP10, WDR59, TNFRSF1A, XRN2, PPM1D, KIF22, TFIP11, MRPL17, GTF3C1, ANP32B, MOGS, STARD3NL, LDHA, IP6K2, ZNF410, BUB1B, TEAD4, TAX1BP1, DDX42, TRRAP, CDC6, XPO6, TRPC4AP, MRPL20, GPKOW,
CMTM8, TMEM223, WDR26, CLTC, LPIN1, DUS2, PSMG2, CCDC85C, ORC4, CHD8, SFSWAP, PDLIM4, RNASE7, PIAS1, MTMR14, LUC7L, EDN2, RAB2A, COMMD7, UBXN1, DNMT1, RAD54L2, SNUPN, CNOT10, ATG3,
SPPL3, SPECC1L, SAP130, GPN2, COA3, RIPK1, IMMP1L, SPATS2, USP39, ASAP1, TMEM138, TBC1D25, USP9X, GNG5, PKN1, DLGAP4, EXO5, DDB2, AATF, TRAIP, NOL7, HDAC2, IVNS1ABP, KRT80, METTL1,
NCAPD2, PINX1, ADIPOR2, LRRFIP2, KIF5B, JUND, DNAJA2, STAU1, SRP54, THAP4, EIF5B, CSTF1, RPL7A, ZFYVE26, C9orf85, COQ9, PACSIN2, ISG20L2, KNSTRN, N4BP1, DNAJC15, PSEN1, ACTR5, NAT10, IP6K1,
PTCD1, TRAPPC3, SEC14L1, SNW1, RHOF, C14orf119, HUWE1, TSPAN5, METTL4, AMOTL1, BMP4, SMAD3, MRPS27, NOP2, SDF2L1, CHD4, DNAJC1, TPR, IFNGR2, XRCC1, KLHDC2, DAXX, NAGK, RPAIN, FRMD5,
NOLC1, ISCA2, PHLDB1, RPRD2, SLC2A1, RNASE3, TSEN54, FAM20C, JMJD4, TPX2, TUBB4B, SIPA1L1, NSUN5, MRPS26, FBL, NUP85, FRMD6, TIMM9, PABPC1L, ARL4C, FDFT1, PRPSAP1, TANK, SMC4, LARP1,
PRR11, BCL2L1, TXNL4B, PXDC1, KLHDC4, MCM6, TPST1, EDC3, METTL23, CDYL, LTV1, DDX10, ATP6V1H, ELOVL5, UQCC2, MARK3, EED, UBTF, TRAPPC4, MMADHC, PIMREG, CLPX, STXBP6, RANBP3, SLBP,
HERC2, KIF23, CIAO1, NCOA3, MRPL3, MRPL15, COA7, TENT4A, NSDHL, GAR1, PMM1, GEMIN7, SACK1D, TEX10, POLR2H, MED27, TTC1, PISD, VTA1, CRADD, SDHA, MAPK12, GRB2, FTSJ3, CCNA2,
PAF1, SURF6, RUFY1, CDC25C, TEDC1, PUM2, IGF1R, MAPK14, POC1A, MTMR12, SF3A1, NSMCE1, SNX21, SAC3D1, ERCC3, ORC6, USP24, UBQLN1, TMEM37, SS18, MRPS6, C6orf136, WWC1, GMPR2, WAC,
HSPA14, ELP3, TIMM10B, GTF2E2, KRT18, EIF1B, NOL10, SRSF4, DCBLD2, RAB1A, RGS10, UAP1, CMSS1, HNRNPUL2, PRPSAP2, ZNRD2, SGPL1, TBL3, SREBF1, DNMBP, CDC16, ANKRD39, E4F1, AAGAB, PRAME,
SLC19A1, SLC25A19, MED16, URI1, GGA3, MTMR3, KCMF1, TTF1, EZR, BYSL, TMEM60, SETD2, CCDC34, PDCD10, ROCK2, POLR1E, IFT43, LIN9, NT5C2, ARHGEF40, MRPL9, SNX2, SNAPIN, FERMT2, COX15,
ISCA1, URB1, ZNF133, CHKA, C1orf50, NBPF1, UBE2C, OSBP, SIK3, SPSB2, DTD1, SPRED2, PSPH, ARHGEF19, SIPA1, ZW10, MSH6, DKC1, TOMM40, SNRPA, ZNRF1, UBE2R2, MRPL41, RNF121, AURKC,
RRP9, ZFP64, SMAD5, BRD4, SCHIP1, CCDC174, GRSF1, MYO9B, SCAMP2, CSK, KPNA2, SUPT20H, BMP5, AHNAK2, CDCA4, MED8, UTP18, ARMC7, MRPL40, HAUS8, GJD3, XPO5, IFT22, SF3B3, PHF23,
HBP1, AP3D1, GPBP1, GOLGB1, ARGLU1, WNK1, LRIG3, PPIE, FADD, PPP1CC, POM121, BLCAP, SQLE, PELP1, RIPK2, FBXL15, COPS2, SF3A3, CALM2, AVPI1, CHST10, MAPK1IP1L, TTI1, VPS33B, STX4,
TGFBI, CSNK2A2, NOL11, PAFAH1B2, EMC8, VMP1, RFT1, RELL1, JMJD7-PLA2G4B, LTO1, EIF4ENIF1, RAB3GAP1, PPFIA1, ZBED4, NFKB1, CCDC32, EXTL3, CDS2, GTPBP2, RBM8A, BET1, TANC2, SKA1, TRA2B, LIAS,
METAP1, TGIF1, SPSB1, PLCXD1, MTOR, SARS2, ASPHD2, RACGAP1, WDR82, KTN1, PRR5L, ERAL1, CDCA8, CDK2AP2, OXSR1, DDX46, ADNP2, AK8, SDHAF1, PLK1, TRIM32, PMEPA1, KDM5A, NOL12, GORASP2,
PPP2R5E, HNRNPR, ARFGEF2, PPP2R2A, MAPK7, WDR76, CDC42EP4, VRK2, ANKHD1-EIF4EBP3, GPANK1, POLR3C, TTF2, HIF1A, CYB561D2, PPM1G, KIF11, ACSF3, EEF1AKMT4, C8orf58, UACA, NR3C1, UBAP2, DDX56, KEAP1, EML4,
BFAR, LUC7L3, VAPA, MPHOSPH9, NPLOC4, ELP6, PDE4A, BMS1, CUL4A, ZC3H11A, TP53RK, NSMCE4A, CCHCR1, EIF2AK4, CDCA2, NF2, MCMBP, ATAD5, RBIS, PTGES2, ST20-MTHFS, RING1, ZNF106, FAM111A, KCTD20,
CTDSP2, TMEM126A, PRKCZ, XBP1, IPO7, FAM114A1, TNIP1, PGRMC2, CLIP4, ASB1, MKI67, CHCHD3, USP32, ECSIT, ABHD16A, PRPF3, PCMT1, RBM28, CCNQ, LANCL2, GNAI3, FAF1, MPP2, CKS2, CD70,
PPP2R1B, HDDC3, REXO4, MRPS23, NUMA1, IARS2, SOX4, NME7, GABPB1, RAB11A, SCRN1, CDK6, SAP30BP, NTHL1, KRT34, ERLEC1, AFDN, DCTN6, NARS2, DHX16, EIF2B5, CSNK1D, COG5, PQBP1, MICAL2,
FANCC, LUZP1, ANKRD54, NUP98, TNRC18, RCAN3, CCDC24, KMT2E, TNFRSF10B, GEMIN6, SERBP1, RANGAP1, GEMIN4, PKNOX1, TOP1MT, NOTCH2, POGK, EIF4A3, ZSCAN2, GNPTAB, NCK2, MTUS1, TUT4, WBP11, NUF2,
KDM1A, CLTA, WTAP, DUSP11, PDS5A, BMERB1, DNAJC11, CDC42EP3, TTC9C, ATG101, ALKBH4, AIMP2, YLPM1, PTPN21, PUSL1, ZNF655, SP100, NCAPH, TTC23, WRAP73, LRRC14, RPP21, SRGAP2, VGLL4, CMAS,
VMA12, MRPL45, ZNF207, U2SURP, SHQ1, ALAS1, B9D2, NUBP2, TMEM39B, STAM, MAGEF1, CREBBP, PHLDB2, LMNB1, CCSER2, PLEKHG3, UQCC3, DYNC1I2, GTSE1, RBBP5, EXOSC6, ACOT9, PHF20, LETM2, IWS1,
CSTF2, RPTOR, ORC3, ZPR1, SIAH2, ATAD2, FRMD8, DPH7, PCIF1, DVL1, TSG101, ZNFX1, PARP2, MACF1, RNF216, TBC1D22A, DTNBP1, SLPI, PET117, AUNIP, CPSF4, COPB1, CLDN4, GLI2, TRIM37,
NELFE, PUM1, CDC42BPA, NADSYN1, OGA, TULP3, LACTB, FOSL2, RHEB, APEX1, MRPL16, GOLT1A, INSIG2, CLK3, PRPF40A, ZRANB1, BCAS4, SRP19, PACSIN3, TOMM70, HIF1AN, KLC4, COPS4, THUMPD3, CCNF,
PIF1, DNAJA3, CISD3, DCBLD1, PFKP, CYB5B, NIF3L1, ZNF71, PIKFYVE, TIAL1, DTX2, LZTR1, SRP68, TMPO, PDSS1, PRKDC, INTS14, ABCD3, ZNF239, YY1AP1, KIF4A, RNF24, EIF2B4, PI4K2A, MRPS5,
CCDC25, GIPC1, CTBP2, USP13, FASTKD5, VPS45, AQR, TP53BP1, FOXN3, JADE1, ANAPC5, RNF8, RAB7B, RPS6KB1, NIPSNAP2, ASH2L, CCDC167, HELZ, SEH1L, LIN52, ABCF1, MAVS, ADSL, TBC1D7, MGAT5,
HSPA1A, ABCF3, DDX27, TXNL1, RPP25L, WEE1, SLC25A13, GPAT4, KLHL42, TARDBP, ACOT13, WWC2, ZNF395, TRAPPC12, TMEM203, UBE2K, SH3RF3, TFG, RRP12, CHMP6, BAG2, GTF2F2, FBXO7, APOLD1, EIF6,
ANKRD11, ARMC1, SMCHD1, COX14, MED4, AREL1, FBH1, NT5C, KCTD10, RPUSD3, MRPS35, CCNO, STX6, CELF1, CEP76, TINF2, OGDH, MIA3, SLTM, PPP1R13L, RSRC1, AMPH, ARHGAP35, OSBPL2, WDR33,
WIPF2, SRPK2, EGFLAM, AP3M1, VPS35, UBE2E2, URB2, CPPED1, SERP1, RAB10, GCLM, FANCA, BAIAP2L1, GNL1, CRLS1, TRIM47, MRFAP1L1, CAPRIN1, SMIM29, NFKBIE, SNAPC1, CUL1, MRPL47, BABAM2, UMPS,
NOL9, GPSM2, CSTF3, SRPK1, NBAS, SH3BP5, PRMT2IP, ALKBH3, WDR12, DPEP2, CYBC1, DIDO1, PARD3, KIF7, ARMC6, UBE2T, PRIM1, ERC1, CXXC5, ACTL6A, FUNDC1, FBXO9, NFATC3, RBM39, CDK13,
EXOSC10, SDF2, ZNF346, CNOT8, WASHC2C, SUGP2, USP48, NUDT19, RAB32, DDRGK1, AP1G1, QKI, INTS4, ZNHIT6, QRICH1, RBM12, BTRC, UTP11, DTL, THAP7, RCCD1, HERPUD1, TIPE1, MICAL3, DEAF1,
NDC80, CCNC, CTDP1, VPS25, EXOSC3, S100PBP, NSUN2, FAM193B, CDK14, NRDC, RUNX2, ATXN3, YEATS2, KIF20A, NCOA1, NPIPB5, SMAD7, CHAF1B, USP47, RBPJ, WARS2, FZR1, EPHB6, SLC26A6, CDC27,
KTI12, RABEPK, SMURF1, FAM120B, TOR1AIP2, MICU1, TTC17, SLC20A1, CCNJL, SSBP2, PHACTR4, COA4, PJA1, ESCO2, AFF4, CDYL2, TCEAL2, ARFGAP3, DR1, AGO2, PBDC1, DNAJC5, CKAP5, CAND1, PDLIM1,
THG1L, DTYMK, RAB34, SLC25A17, CDC42SE2, GNL3, EIF3M, RNF213, MRRF, AMMECR1L, NIT1, R3HCC1L, RNF31, ZNF512, POLR1B, MCU, ZNF33B, KHDRBS1, NUDC, HEATR6, IRS1, ZNF174, IPPK, FBXO42, INTS7,
ARIH2, KIAA0232, EIF2S1, CBX5, FARSA, FLRT2, STK17A, C2orf42, ANP32A, AASDHPPT, ABL2, SEC16A, PHIP, SARNP, ACSL3, NUP93, NFATC1, INPP4B, MIEF2, DAGLB, ZFYVE27, WDFY3, MKS1, RAB8A, SON,
UBAP2L, SDSL, SKI, TMEM268, LMO4, TCF7L2, SCAF4, MIMS1, CPSF2, RAPGEF2, WBP1L, MRPS18A, NUDCD3, CCDC50, ORC5, MAPKAPK5, CDC25B, EEPD1, SAMD4A, UBTD1, HMMR, ZNF691, HAT1, UBASH3B, KDM2B,
DOK1, YTHDF3, CINP, FAM171A1, ASB6, CDK11B, RNPS1, ZBTB17, CCNK, PREB, RRP1B, SLC38A2, RNF144A, NCOA5, MED10, REV1, NOB1, TMEM41A, TFCP2, MTDH, PLCE1, GLCE, DHX15, SMURF2, UBE2J1,
SUPT16H, KRIT1, RANBP2, SNRPB, DDX55, IFT46, POU2F1, FKBPL, LRRC42, SVBP, SYNCRIP, FLYWCH1, ZMYND19, UBE3A, PHGDH, PRCC, TRIB3, PPP6R3, EFNA4, IFT57, MTG1, ARCN1, PATZ1, TAF4, INO80,
PPID, MAP3K14, PSMB1, DCAF5, RRP15, RMND1, GLT8D1, DHX36, THOC5, BOK, ST6GALNAC5, MKRN2, SDHAF3, IFT38, CAB39, ATF6, INPP4A, RNF114, MIER2, AKAP8, STRBP, CNOT2, ELOVL6, MORC2, DCTN2,
TRADD, LAMB3, OIP5, MKLN1, EZH2, RAB11FIP1, MRE11, MTERF1, TBC1D22B, MPST, ATP5F1A, MPHOSPH10, RRP7A, PRKD2, KCNK1, UNC50, RFWD3, LAMTOR4, UIMC1, TTC39C, KMT5B, ARHGEF26, PXMP4, USP3, DDX50,
SLAIN2, FAT1, HOOK2, NOA1, DCAF16, MVK, NUDCD1, MRPL58, JKAMP, MED13, HMBS, PLEKHF1, TNS3, CARD16, SALL2, PCNA, BRIX1, KRTAP2-3, SCAF1, SNRNP40, XPO7, SNX9, SIK2, ZNF48, RAB7A,
MN1, POLR2B, NR2F2, CASP4, NCF2, MNAT1, TUBB6, PARP14, DDX52, AHSA1, POLR3D, NISCH, ZNF584, PPFIBP1, TNS1, AZIN1, KATNB1, HMGXB3, NOL3, RPF1, SENP6, RPRD1B, MAP2K5, MTFP1, IGBP1
